Regorafenib_NCI-H596
Homo sapiens, Harmonizome dataset Tahoe Therapeutics Tahoe 100M Perturbation Atlas

Regorafenib perturbation in NCI-H596 cell line (Tahoe Therapeutics)

Set type: drug perturbation
Association: gene-drug perturbation associations by differential expression of gene following drug perturbation
Measurement: gene expression by RNA-seq

Increased expression (100):
MT2A, RTN4, SPAG9, GPC6, NAMPT, DLG1, APP, MDM2, LUC7L3, FTL, DYRK1A, UBR5, MARCHF6, HIF1A, RUNX1, GNPDA1, AKAP12, KMT2A, TFG, MMAB, INHBA, KMT2C, GNAS, NBAS, ARID4B,
CANX, COPA, HSP90AA1, FNDC3A, BCLAF1, SMAD3, NAP1L1, GBE1, SLMAP, RAP1B, KDM3A, ZNF292, HNRNPU, FMN1, FAM13A, KMT2E, MON2, PTK2, ERC2, PDIA3, GARS1, JMJD1C, CTBP2, DNAJC5, RPL35,
ATP2B4, RPL19, NKD1, ERO1A, RAD51B, STK24, ELL2, NIPBL, MATR3, CDH13, AP3B1, VMP1, IMMP2L, WAC, ALCAM, NAV2, PHLDA1, ITGB1, AFF4, HSP90B1, RPL35A, PDE4D, ADAM9, BIRC6, CTTN,
PPIA, ADAMTS6, SPTBN1, SERPINA3, DIAPH2, PLEKHA5, EPS8, NFAT5, ZFAND3, ITCH, TTC3, DYNC1H1, SIPA1L3, RAB2A, BNIP3L, PTAR1, ZNF148, THOC2, NPM1, MSI2, PITPNC1, PLCB1, DTNA, TBC1D5, FRMD4A

Decreased expression (100):
TMSB10, FN1, VIM, FOXP1, CD55, TRIO, OSMR, EGFR, ANXA2, CD44, PDE10A, RPS6, HMGA2, BRIP1, THSD4, CARD16, AHNAK, PRKCA, HNRNPA2B1, GRB10, HSPA5, AGAP1, TPT1, NF1, RPLP1,
LMO7, PABPC1, ATXN1, ADAM10, RPS8, ATP2B1, SRRM2, ANKHD1, PRELID2, MBD5, ITGA6, INTS6, ARID2, ITGA2, GSK3B, TXNRD1, SP100, FLNB, APBB2, CNKSR3, ANKIB1, LOC112694756, DSCAM, FMNL2, MCL1,
MACF1, CDCP1, PPP2R5E, GAPDH, CXCL8, NAV1, UBC, PTPRK, DCBLD2, PRSS23, LRBA, ESYT2, ANKRD12, TPM4, LPP, RPL37A, EFNA5, MYOF, FAM107B, RPLP2, RACK1, RPL34, KANSL1, PTGS2, PTMA,
PSD3, CRIM1, GANAB, ROBO2, LAMB3, TAF1B, LOXL2, IQGAP1, SLTM, TOR1AIP2, ATP11A, ENO1, HNRNPC, CCNI, RPS25, ERCC6L2, SETD5, IGF2, NSD2, AKT3, ITPR2, SMARCC1, RPL11, BHLHE40, S100A6
